# CPC006 A549 6H-BRD-K56343971-10.0

Organism: Homo sapiens
Source: Enrichr library LINCS L1000 Chem Pert
Set type: genes differentially expressed after treatment with a drug or compound
Resource: https://clue.io/

Up-regulated or higher (61):
- ADCY2 (adenylate cyclase 2)
- ADH5 (alcohol dehydrogenase 5 (class III), chi polypeptide)
- ASMT (acetylserotonin O-methyltransferase)
- ASRGL1 (asparaginase and isoaspartyl peptidase 1)
- ATP8A1 (ATPase phospholipid transporting 8A1)
- C11orf71 (chromosome 11 open reading frame 71)
- C2CD5 (C2 calcium dependent domain containing 5)
- C5 (complement C5)
- CABP5 (calcium binding protein 5)
- CBLL1 (Cbl proto-oncogene like 1)
- CCDC59 (coiled-coil domain containing 59)
- CCL25 (C-C motif chemokine ligand 25)
- CD40 (CD40 molecule)
- CDH3 (cadherin 3)
- CDHR1 (cadherin related family member 1)
- CEP104 (centrosomal protein 104)
- CEP76 (centrosomal protein 76)
- CHRNA9 (cholinergic receptor nicotinic alpha 9 subunit)
- COL8A2 (collagen type VIII alpha 2 chain)
- CYP2J2 (cytochrome P450 family 2 subfamily J member 2)
- DCAF10 (DDB1 and CUL4 associated factor 10)
- DEFB1 (defensin beta 1)
- DNAH9 (dynein axonemal heavy chain 9)
- DRD2 (dopamine receptor D2)
- DYNC2LI1 (dynein cytoplasmic 2 light intermediate chain 1)
- EDNRB (endothelin receptor type B)
- EPOR (erythropoietin receptor)
- FBXO11 (F-box protein 11)
- FFAR2 (free fatty acid receptor 2)
- GABBR2 (gamma-aminobutyric acid type B receptor subunit 2)
- GATA3 (GATA binding protein 3)
- GFPT1 (glutamine--fructose-6-phosphate transaminase 1)
- GRID2 (glutamate ionotropic receptor delta type subunit 2)
- HSD17B11 (hydroxysteroid 17-beta dehydrogenase 11)
- JUN (Jun proto-oncogene, AP-1 transcription factor subunit)
- MAIP1 (matrix AAA peptidase interacting protein 1)
- MNAT1 (MNAT1 component of CDK activating kinase)
- NQO2 (N-ribosyldihydronicotinamide:quinone dehydrogenase 2)
- OR10J1 (olfactory receptor family 10 subfamily J member 1)
- PLSCR2 (phospholipid scramblase 2)
- POLR3F (RNA polymerase III subunit F)
- PPARG (peroxisome proliferator activated receptor gamma)
- PRCP (prolylcarboxypeptidase)
- PSMB1 (proteasome 20S subunit beta 1)
- RBM15B (RNA binding motif protein 15B)
- RIMS2 (regulating synaptic membrane exocytosis 2)
- RPL31 (ribosomal protein L31)
- SLC22A1 (solute carrier family 22 member 1)
- SLC29A1 (solute carrier family 29 member 1 (Augustine blood group))
- SLC38A6 (solute carrier family 38 member 6)
- SLC3A2 (solute carrier family 3 member 2)
- SNCA (synuclein alpha)
- SPINK2 (serine peptidase inhibitor Kazal type 2)
- SPPL2B (signal peptide peptidase like 2B)
- SQLE (squalene epoxidase)
- SRGN (serglycin)
- STX1A (syntaxin 1A)
- STXBP2 (syntaxin binding protein 2)
- THAP11 (THAP domain containing 11)
- TRIM13 (tripartite motif containing 13)
- UBE2C (ubiquitin conjugating enzyme E2 C)

Down-regulated or lower (42):
ANKRA2, APOC1, ATG9A, BAIAP2, BATF, BCKDHB, CD79B, CDC14B, CENPC, CHEK1, CIB2, CLCN7, CREB3L1, CREBL2, CTRB2, DNAI2, DPP4, DSG2, EML3, ENPP4, HEBP1, HSPG2, HSPH1, IDUA, IFT74,
IGHM, IL16, KAT8, KAZALD1, MELK, MRPL24, NPAS1, NR0B1, NR0B2, NRG1, NTRK2, PPID, PTPN13, PYY, SYNRG, UTP25, XBP1
